CTAGE6
Homo sapiens, CM4AI KOLF21J CRISPRi Gene Perturbation Atlas, Harmonizome

Up-regulated genes (285):
ABCG5, ACP3, ADAM29, ADAMTS15, ADAMTSL3, ADGRD1, ADRB1, AGPAT4, AHDC1, ANKLE1, ANO3, AOAH, APOBEC2, ARHGAP40, ARHGEF38, ARHGEF39, ASIC2, ATF7IP2, AZU1, BAHCC1, BBS5, BMP8B, BTNL3, C10orf105, C10orf67,
C11orf86, C19orf18, C19orf38, C1orf105, C1R, C7orf78, C9orf72, CAMK1G, CAMK2A, CAPN3, CAPN6, CBR3, CBX8, CCDC163, CCDC177, CCM2L, CCP110, CD79B, CD86, CDH22, CEBPE, CFAP410, CFAP53, CFAP77, CHCHD4,
CLIP4, CLTRN, CMKLR2, COL28A1, COX6B2, CRIP2, CYP11A1, CYP1B1, CYP4F12, DBH, DCAF12L2, DCAF4L1, DEUP1, DPPA3, DUS3L, EHD1, EIF3K, ELL3, EOLA1, EPCIP, EPN3, ERFL, ERICH2, ERVV-2, ESYT2,
FAM181B, FAM43B, FAM50B, FAM78A, FBLL1, FBXL15, FCRL5, FPGT, GABRG1, GALNT10, GDPD5, GET4, GJA4, GJB1, GLDN, GOLGA6C, GOLGA6L4, GPR21, GPR3, GRHL3, GRK7, GSDMA, GSG1, GSG1L, GTF2H2,
HAO2, HAPSTR2, HARS2, HCRT, HDAC10, HEATR5A, HELT, HKDC1, HLA-DOB, HLA-G, HNRNPA2B1, HSPA1L, HTR1A, HTR2B, HTR3B, HTR6, IGFBP3, IL11, IL17C, IRF8, KBTBD12, KCNRG, KCTD19, KLF5, KYNU,
LAMC3, LAMP1, LBR, LDHC, LECT2, LEP, LEPR, LGALS16, LGALS9, LIN37, LMNTD2, LRFN1, LRRC74A, LRRD1, LY6K, LY6L, LYL1, MALSU1, MANBA, MANSC4, MAP6, MBOAT4, MC1R, MFSD6L, MGAT4D,
MINAR2, MIOS, MMRN2, MORN2, MRPL28, MT1F, MTRES1, MUC6, MYL5, MZB1, NALCN, NBPF8, NCMAP, NCR3LG1, NFE2, NHLH1, NLRP7, NOD2, NPFFR1, NPIPB15, NPIPB2, NT5E, NTSR1, NXN, OPALIN,
OR2A7, OVGP1, PALM2AKAP2, PAOX, PCDHA9, PCDHGB6, PDZK1, PIRT, PITPNM3, PLD2, PLEKHD1, PNMT, PODNL1, PON1, PPP1R3D, PPP1R42, PRICKLE4, PRR23B, PRSS51, PTGS2, PTX3, PYHIN1, RAB40A, RABGGTA, RAD51AP2,
RALB, RAMACL, RANBP6, RAPSN, RARB, RDH12, RHOJ, RIIAD1, RIMBP2, RNASE6, RNASE7, RNF227, RPS6KC1, RUMY3, RUNDC3A, RUNDC3B, SCARA5, SCGB3A1, SCN2A, SEL1L2, SELENOW, SERPINA5, SERPINE3, SERTM2, SHBG,
SLC13A5, SLC26A7, SLC28A3, SLC29A2, SLC34A2, SLC52A1, SLC6A3, SMIM32, SMTNL1, SORCS1, SPDYE2B, SPDYE4, SPHKAP, SSTR3, SSUH2, ST6GALNAC4, STAB2, SUMO1, SV2B, SVEP1, SYCE3, SYT7, TAS2R31, TBX10, TBXT,
TESK2, TEX11, TF, TFAP2C, TFCP2L1, TIMP2, TMC8, TMEM100, TMEM200C, TMEM216, TNFRSF13C, TNFRSF18, TNFSF13, TNN, TOMM40L, TPPP, TRIM72, TSLP, TSNAXIP1, TTLL2, TTLL9, TUBA8, TXLNB, UTF1, VN1R2,
VPS4A, WNT5B, XK, XPNPEP2, YPEL4, YY2, ZNF300, ZNF471, ZNF491, ZNF696
